Organism: Homo sapiens
Source: Enrichr library LINCS L1000 Chem Pert
Set type: genes differentially expressed after treatment with a drug or compound
Resource: https://clue.io/

Up-regulated or higher (62):
- ABCC8 (ATP binding cassette subfamily C member 8)
- ADAMTS8 (ADAM metallopeptidase with thrombospondin type 1 motif 8)
- ADH5 (alcohol dehydrogenase 5 (class III), chi polypeptide)
- ADRA1A (adrenoceptor alpha 1A)
- AGPAT1 (1-acylglycerol-3-phosphate O-acyltransferase 1)
- AP3S2 (adaptor related protein complex 3 subunit sigma 2)
- APC2 (APC regulator of Wnt signaling pathway 2)
- ARHGAP19 (Rho GTPase activating protein 19)
- ARHGAP22 (Rho GTPase activating protein 22)
- ARID1A (AT-rich interaction domain 1A)
- ASMTL (acetylserotonin O-methyltransferase like)
- CACNA1I (calcium voltage-gated channel subunit alpha1 I)
- CARMIL1 (capping protein regulator and myosin 1 linker 1)
- CCNB2 (cyclin B2)
- CCND2 (cyclin D2)
- CDT1 (chromatin licensing and DNA replication factor 1)
- CEP104 (centrosomal protein 104)
- CEP85 (centrosomal protein 85)
- COCH (cochlin)
- CUL9 (cullin 9)
- DNPH1 (2'-deoxynucleoside 5'-phosphate N-hydrolase 1)
- DPY19L2P2 (DPY19L2 pseudogene 2)
- EIF4EBP1 (eukaryotic translation initiation factor 4E binding protein 1)
- ELF5 (E74 like ETS transcription factor 5)
- EML4 (EMAP like 4)
- ERAL1 (Era like 12S mitochondrial rRNA chaperone 1)
- FAM149B1 (family with sequence similarity 149 member B1)
- FLJ42627 (uncharacterized LOC645644)
- GAPVD1 (GTPase activating protein and VPS9 domains 1)
- GHR (growth hormone receptor)
- GRN (granulin precursor)
- GTF2H3 (general transcription factor IIH subunit 3)
- GYPA (glycophorin A (MNS blood group))
- HERC6 (HECT and RLD domain containing E3 ubiquitin protein ligase family member 6)
- HS3ST3A1 (heparan sulfate-glucosamine 3-sulfotransferase 3A1)
- HUNK (hormonally up-regulated Neu-associated kinase)
- IDUA (alpha-L-iduronidase)
- IGHM (immunoglobulin heavy constant mu)
- INVS (inversin)
- KDM4B (lysine demethylase 4B)
- KIF22 (kinesin family member 22)
- KIR2DS5 (killer cell immunoglobulin like receptor, two Ig domains and short cytoplasmic tail 5)
- KLHL21 (kelch like family member 21)
- NKAPD1 (NKAP domain containing 1)
- NOX4 (NADPH oxidase 4)
- NRL (neural retina leucine zipper)
- ODR4 (odr-4 GPCR localization factor homolog)
- PAX4 (paired box 4)
- PLCE1 (phospholipase C epsilon 1)
- PPARG (peroxisome proliferator activated receptor gamma)
- PPP1R14B (protein phosphatase 1 regulatory inhibitor subunit 14B)
- PTMA (prothymosin alpha)
- RAD50 (RAD50 double strand break repair protein)
- REEP4 (receptor accessory protein 4)
- RNF34 (ring finger protein 34)
- TAF1A (TATA-box binding protein associated factor, RNA polymerase I subunit A)
- TCF3 (transcription factor 3)
- TCP11L1 (t-complex 11 like 1)
- WNT7A (Wnt family member 7A)
- WSB2 (WD repeat and SOCS box containing 2)
- WWC2 (WW and C2 domain containing 2)
- ZNF589 (zinc finger protein 589)

Down-regulated or lower (37):
ARRB2 BAD BCL6 BEND5 CAPRIN1 CHL1 DBP DHRS7 DRAP1 DUSP22 FXYD5 GAP43 GINS2 GNA11 H2BC5 HCG4 LOC644450 POLR1HASP SCP2 TP53 TRIB1 ZNF783 ZNF787 ZNF79 ZNF839
ZNF93 ZNHIT1 ZNHIT2 ZNHIT3 ZNHIT6 ZP2 ZPBP ZRSR2 ZSCAN12 ZSCAN16 ZYX ZZEF1

Gene list: CPC012 SKB 24H-vu0410183-2-10.0
